Organism: Homo sapiens
Source: Harmonizome dataset CM4AI KOLF21J CRISPRi Gene Perturbation Atlas
Set type: gene perturbation
Association: gene-gene perturbation associations by differential expression of gene A following perturbation of gene B
Measurement: gene expression by RNA-seq

Increased expression (274):
FAM167B, TUBA4B, TAPBPL, SLC4A1, RERGL, OXGR1, USP50, SCN7A, TRPV5, AGXT2, MAGEB3, PCDHGA7, GPR50, KCNC2, KRT15, PAGE4, KCNK3, MYPN, GBP6, KRTAP13-4, DNAAF6, SPAG8, OPTC, MSMP, SOST,
ART1, MIPEP, NPR3, PTGER3, KRTAP5-2, KIAA1755, KCNJ4, HBA1, GJB3, IL22RA1, SPINK4, PRICKLE4, R3HDML, PCDHB7, NCF1, FSCN2, SIRPB2, CYP4A11, CXorf65, TNFSF15, KCNJ1, UMODL1, OCSTAMP, PRSS36, SOWAHB,
S100A2, THEMIS, DDX28, ATOH1, GRP, RTP3, PRDM8, DSG3, OLIG1, RSPO3, GPR22, FAM221A, SPAG6, TDRD9, HES2, MS4A15, SP9, OR52A5, EXOC1L, PAPOLB, CYLC1, SPMAP1, IMPG1, COX8C, NPIPB8,
GPR83, PHTF2, PABPC1L2A, C6, IFIT1B, TMPRSS3, TMPRSS4, CIMAP1D, MINDY4B, PEAK3, H2BW2, PLAAT2, POLG2, SPI1, SRGN, PDC, CEACAM8, C9, SPDYC, CAPN14, RLBP1, SLC22A16, NTRK2, GJA3, HLF,
HLX, FAM187B, CARD18, ADHFE1, OASL, WDR38, TLE2, PRR18, CGREF1, IL4, ZIC4, NPIPB9, UROC1, C10orf67, AMHR2, FIGN, PCDHB13, SERPINA10, DBH, WFDC1, PRPH, ASTL, KLK2, LRRC32, ALAS2,
KLK6, TFAP2A, CDRT15L2, TRIM29, IHH, PDCD1LG2, DAND5, TECRL, SMIM12, RBM24, DNAJC25, ZC3H11D, SAMD5, GLYATL3, KLK11, CLDN34, GABRR2, RESP18, CTAGE9, ANKRD65, CYSLTR1, MAB21L3, LAIR1, CEBPE, MUCL1,
GNA15, MUC17, KRTAP5-10, RGS19, COX7B2, EVPLL, KCNA6, LCT, SIGLEC16, FUT5, PIAS1, PADI1, PLA2G2A, A1CF, BPIFC, TGM5, AMDHD1, C1orf185, KIF19, SMPD3, TUNAR, C5orf46, IRX1, NPC1L1, MZB1,
SERPINB8, TMPRSS13, NT5C1B, CYP2C19, WFDC10A, DAW1, GALNTL5, SH2D1B, CYP2D6, LAMP5, MT1A, DEFB135, PSMA8, NKX6-3, CIB4, SOS1, CALU, C6orf62, SMAD6, MAFB, DNAI7, MGARP, GYS2, PDE6C, DLG1,
DAO, JHY, NKAIN1, TIAL1, DENND5B, CD276, KATNA1, SH3PXD2B, SVIP, SPATS1, NUDC, AMPD2, RAB32, PCNX2, ZFR, MCM9, NKAPD1, GDAP2, H2BC21, UBR1, KCNMB4, ITGB8, NARS2, KIF1C, RPA1,
CUX2, EHD3, TOR1B, TLL2, H3C10, ZNF280D, SYVN1, UBXN6, AP1S2, PDE7A, LGI4, DCUN1D4, ZBTB24, TRIM9, ABTB2, ANKMY1, MAPK10, XYLT1, UBFD1, PPP3R1, CNNM4, ZBTB12, MTCL1, CATSPER4, EMILIN2,
LAMB2, PIGU, PGBD2, HNRNPH3, RETREG2, ADCK1, ITM2B, SLC13A5, NUDT16L1, DRAM2, CDH18, CEBPZ, MAGED1, RGPD1, ATXN7L3B, ZNF195, CTSA, CFAP54, PDCD11, NR4A2, STAG1, KANSL1, IKBIP, ATP5PF

Decreased expression (120):
PDK3, FBXO32, NUDT17, CCDC22, GNL3L, TIFA, TFEB, FAM53B, PCDHA6, NUP214, SULT1A2, PAPSS2, SCN2A, SH2D6, ESRRB, POP7, IKZF3, ZFP42, CRYGB, YBX2, KATNBL1, CHST14, MYC, RNASE4, RNF6,
OTUD1, SHISAL2A, FAM209A, SPNS2, RAP2C, PROB1, PRELP, CPHXL2, VSIR, PHF24, GC, DYNLRB1, APOBEC4, CATSPER3, LIX1, NDRG1, SLC5A2, ADRB1, DDX4, MPZL2, APOB, IL21R, MAP3K19, DNAH10, CLCNKB,
EBLN1, AGBL4, MOS, SYT5, KLHL8, RXRA, OAZ1, ZNF583, NUP54, OS9, CLDN15, TAS2R20, BPGM, CYP4X1, WDR25, INKA1, CER1, GRK2, PLIN2, DDX25, TRIM68, GDPD5, AASDHPPT, TMEM102, TDRD5,
HAAO, TTLL6, HNF4G, TMEM35B, NR2F6, RAB10, PITPNM1, MCM3, CTBS, MMP24OS, PDE3A, TMEM253, KNSTRN, FCGRT, MAPRE1, TUBB2B, PABPC1, DAP, BZW2, C3orf70, PRORP, SLC35A4, HEY1, IGFLR1, C3orf18,
ZNF471, CD7, FAM86B2, TFG, ZNF85, STMN3, NOTO, RCC2, TMEM131, SNF8, RECQL4, USP33, AP3D1, RNF167, ILKAP, C19orf47, VWC2, GLOD4, COX6B1, EID3

Gene set: MTA2
metastasis associated 1 family, member 2. This gene encodes a protein that has been identified as a component of NuRD, a nucleosome remodeling deacetylase complex identified in the nucleus of human cells. It shows a very broad expression pattern and is strongly expressed in many tissues. It may represent one member of a small gene family that encode different but related proteins involved either directly or indirectly in transcriptional regulation. Their indirect effects on transcriptional regulation may include chromatin remodeling. It is closely related to another member of this family, a protein that has been correlated with the metastatic potential of certain carcinomas. These two proteins are so closely related that they share the same types of domains. These domains include two DNA binding domains, a dimerization domain, and a domain commonly found in proteins that methylate DNA. One of the proteins known to be a target protein for this gene product is p53. Deacetylation of p53 is correlated with a loss of growth inhibition in transformed cells supporting a connection between these gene family members and metastasis. [provided by RefSeq, May 2011] (NCBI Entrez Gene Database, 9219)
